# PF-06260933_HepG2/C3A

Organism: Homo sapiens
Source: Harmonizome dataset Tahoe Therapeutics Tahoe 100M Perturbation Atlas
Set type: drug perturbation
Association: gene-drug perturbation associations by differential expression of gene following drug perturbation
Measurement: gene expression by RNA-seq

PF-06260933 perturbation in HepG2/C3A cell line (Tahoe Therapeutics)

Increased expression (100):
SERPINA1, ITGA2, PLCB1, SAMD4A, IGF2, GPC6, FN1, FAT1, C3, HIVEP2, LRMDA, GBE1, ITGB1, RALGAPA2, MRTFA, MAP4K4, MAGI2, LRRTM4, MAML2, SVIL, AGAP1, SERPINA3, FOXP1, DCBLD2, IQSEC1,
RAD51B, YAP1, JAG1, ASPH, ARHGAP9, ITGB5, BCL2L1, STAT1, ACTR3, LCOR, NKD1, VCL, TNS1, FILIP1L, MALRD1, EEF1A1, NPAS2, EIF4B, FKTN, GSE1, GRB10, ABTB3, TGFBR2, ANXA5, FRK,
SPATS2L, TRIM24, TNS3, PCCA, FAM107B, LPP, PLSCR1, PPARD, FOXO1, SOX5, DHRS2, PDLIM5, RIGI, CEMIP2, CPEB4, FNIP1, FHIT, TTC28, KPNA4, ZBTB20, NABP1, CSGALNACT2, ACSL5, SMAD3, NACA,
MYO1E, N4BP1, DOCK4, APLP2, MTSS1, CRLS1, KDM4C, TBCK, ERN1, DNAH17, ALPK2, KIAA1217, ZMIZ1, ZEB1, CDC42BPA, SP3, PHLDA1, KYNU, BRD2, BBX, ZNRF3, FOXN3, BRIP1, ZNF518A, SNTB1

Decreased expression (100):
- TPT1 (tumor protein, translationally-controlled 1)
- FBF1 (Fas binding factor 1)
- SERPINE1 (serpin family E member 1)
- ENO1 (enolase 1)
- GPC3 (glypican 3)
- HSPA5 (heat shock protein family A (Hsp70) member 5)
- GAPDH (glyceraldehyde-3-phosphate dehydrogenase)
- TM4SF1 (transmembrane 4 L six family member 1)
- APOB (apolipoprotein B)
- FTL (ferritin light chain)
- HSP90B1 (heat shock protein 90 beta family member 1)
- APOA2 (apolipoprotein A2)
- PABPC1 (poly(A) binding protein cytoplasmic 1)
- RPS6 (ribosomal protein S6)
- HSP90AB1 (heat shock protein 90 alpha family class B member 1)
- RPLP0 (ribosomal protein lateral stalk subunit P0)
- TRIM26 (tripartite motif containing 26)
- ACSL4 (acyl-CoA synthetase long chain family member 4)
- HSP90AA1 (heat shock protein 90 alpha family class A member 1)
- TMEM123 (transmembrane protein 123)
- SCD (stearoyl-CoA desaturase)
- PEG3 (paternally expressed 3)
- TFPI (tissue factor pathway inhibitor)
- PTTG1IP (PTTG1 interacting protein)
- RPL12 (ribosomal protein L12)
- KDM3A (lysine demethylase 3A)
- STAU1 (staufen double-stranded RNA binding protein 1)
- RPS24 (ribosomal protein S24)
- P4HA1 (prolyl 4-hydroxylase subunit alpha 1)
- H1-0 (H1.0 linker histone)
- RPS8 (ribosomal protein S8)
- HSPD1 (heat shock protein family D (Hsp60) member 1)
- ARL6IP1 (ARL6 interacting reticulophagy regulator 1)
- CCL20 (C-C motif chemokine ligand 20)
- LYZ (lysozyme)
- CP (ceruloplasmin)
- AKAP12 (A-kinase anchoring protein 12)
- DDIT4 (DNA damage inducible transcript 4)
- RPLP1 (ribosomal protein lateral stalk subunit P1)
- ATP1B1 (ATPase Na+/K+ transporting subunit beta 1)
- A2M (alpha-2-macroglobulin)
- FMNL2 (formin like 2)
- AHSG (alpha 2-HS glycoprotein)
- DSPP (dentin sialophosphoprotein)
- RPS27A (ribosomal protein S27a)
- RPL32 (ribosomal protein L32)
- PERP (p53 apoptosis effector related to PMP22)
- WDR45B (WD repeat domain 45B)
- IRF2BP2 (interferon regulatory factor 2 binding protein 2)
- RPL11 (ribosomal protein L11)
- RPL34 (ribosomal protein L34)
- RPL35A (ribosomal protein L35a)
- ARID4B (AT-rich interaction domain 4B)
- PDIA3 (protein disulfide isomerase family A member 3)
- GNAS (GNAS complex locus)
- SDC4 (syndecan 4)
- MARCKS (myristoylated alanine rich protein kinase C substrate)
- PTPRF (protein tyrosine phosphatase receptor type F)
- PNRC1 (proline rich nuclear receptor coactivator 1)
- APOE (apolipoprotein E)
- NPR2 (natriuretic peptide receptor 2)
- NPEPPS (aminopeptidase puromycin sensitive)
- TAX1BP1 (Tax1 binding protein 1)
- GDF15 (growth differentiation factor 15)
- LDHA (lactate dehydrogenase A)
- PLOD2 (procollagen-lysine,2-oxoglutarate 5-dioxygenase 2)
- YWHAZ (tyrosine 3-monooxygenase/tryptophan 5-monooxygenase activation protein zeta)
- IER3 (immediate early response 3)
- RPS19 (ribosomal protein S19)
- HDLBP (high density lipoprotein binding protein)
- NIPBL (NIPBL cohesin loading factor)
- ARFGEF2 (ARF guanine nucleotide exchange factor 2)
- RAD21 (RAD21 cohesin complex component)
- SELENOP (selenoprotein P)
- KIF5B (kinesin family member 5B)
- PGK1 (phosphoglycerate kinase 1)
- SPTBN1 (spectrin beta, non-erythrocytic 1)
- CANX (calnexin)
- RRBP1 (ribosome binding protein 1)
- RPS23 (ribosomal protein S23)
- KRT18 (keratin 18)
- CALR (calreticulin)
- VDAC1 (voltage dependent anion channel 1)
- MATR3 (matrin 3)
- CAMK2N1 (calcium/calmodulin dependent protein kinase II inhibitor 1)
- ARHGAP21 (Rho GTPase activating protein 21)
- FAM162A (family with sequence similarity 162 member A)
- VPS54 (VPS54 subunit of GARP complex)
- NUCKS1 (nuclear casein kinase and cyclin dependent kinase substrate 1)
- QKI (QKI, KH domain containing RNA binding)
- TF (transferrin)
- PLA2G2A (phospholipase A2 group IIA)
- NAMPT (nicotinamide phosphoribosyltransferase)
- BHLHE40 (basic helix-loop-helix family member e40)
- APOC1 (apolipoprotein C1)
- SLC25A36 (solute carrier family 25 member 36)
- NAP1L1 (nucleosome assembly protein 1 like 1)
- NEDD9 (neural precursor cell expressed, developmentally down-regulated 9)
- NR6A1 (nuclear receptor subfamily 6 group A member 1)
- WAC (WW domain containing adaptor with coiled-coil)
